Organism: Homo sapiens
Source: Harmonizome dataset Tahoe Therapeutics Tahoe 100M Perturbation Atlas
Set type: drug perturbation
Association: gene-drug perturbation associations by differential expression of gene following drug perturbation
Measurement: gene expression by RNA-seq

Increased expression (100):
GAPDH, HSP90AA1, CD44, PALM2AKAP2, MACF1, AHNAK, HNRNPA2B1, DST, TXNRD1, HSP90AB1, VIM, FNDC3B, LOC112694756, PITPNC1, ITGB1, ZNF292, DYNC1H1, TOP2A, CDCP1, CENPF, KIF5B, AKAP13, CLTC, DPYD, SMYD3,
HNRNPU, ELL2, MBNL1, SET, ZBTB20, SEMA3A, IQGAP1, AKAP9, ATM, EIF4G2, TBC1D8, CSNK1A1, PHF3, SMC4, RTN4, CRIM1, ANKRD28, SLC38A2, ITCH, MIB1, RSF1, PBX3, EIF4G1, IL6ST, ITGA6,
BABAM2, TPM4, CANX, IMMP2L, SCAPER, TAOK1, ARHGEF12, MBNL2, PKM, ITGA2, HERC1, CCDC88A, RECQL, IGFBP3, ATXN1, SMAD3, ERC2, ERCC6L2, EHBP1, ASXL1, SEMA3C, CDKAL1, RNF145, MAP1B, PGK1,
ANXA2, EXOC4, CKAP5, RORA, YWHAZ, RSRC1, LDHA, STAT3, RAD50, BIRC6, CTNNA1, PPFIBP1, GOLGB1, TGFBR2, BICD1, FBXL17, DCBLD2, ASAP1, PDE4D, CENPE, RB1CC1, ROCK2, INVS, NR4A3, RDX

Decreased expression (100):
PTMA TPT1 ZC3HAV1 TMSB10 RPLP1 OASL PLOD2 RIGI RPL35A EGR1 ENO2 MT2A GNAS IGF2 SIPA1L3 IER3 NDRG1 FTH1 RPL36 S100A9 RPL37 FOXO3 FN1 DLG1 PHLDB2
RPL31 GPC5 B2M RPL37A SLC25A37 RPS6 BRD4 HLA-A RPS13 WARS1 RPS17 DDX60 ANKRD12 RPL19 RPS21 S100A10 PTP4A2 RPS8 LOC102724023 ANGPTL4 RPS29 HLA-B HNRNPC ASH1L SETD5
HNRNPH1 HSPA5 N4BP2L2 RPS23 ABTB2 PANX1 RPL27A RPS27A H3-3B EXT1 SCFD1 IFIT2 NPEPPS MCTP1 IFI44 PMAIP1 IFIT3 POLR2A SPAG9 RPL23 TAF1D TOMM7 ZCCHC7 ISG20 ISG15
RALY CDH4 CDK7 ADM MYO9B SETX ARMH4 MARCKS TCF25 HOOK2 MYL12A INTS6 FTL RPS16 CHSY1 IFIH1 AOPEP TRAF3 SRSF9 SP100 CREB5 RPS24 JAK1 CAMK4 CAMTA1

Set: Omeprazole_SW 1271
Omeprazole perturbation in SW 1271 cell line (Tahoe Therapeutics)
